Organism: Homo sapiens
Source: Enrichr library MCF7 Perturbations from GEO
Set type: genes differentially expressed in MCF7 cells after a perturbation
Resource: http://www.ncbi.nlm.nih.gov/geo/

Up-regulated or higher (256):
ISG15, DNAJB1, H2AX, TLNRD1, KRT19, PSMD12, MIR21, NPM1, PIM3, EIF1, GDF15, ZFP36L2, TOP1, EIF4H, LOC100288985, PTP4A1, RPL7A, JUND, MREG, KCTD13, EGR3, SLC39A4, PUF60, DHX15, NOL11,
MAPK6, ID1, GAPDH, SLC12A2, UQCRQ, PRKAR1A, DUSP6, PSMC4, PFKP, HSPB1, RHOD, SLC25A3, KLF10, HMGCR, PPP1CA, EIF6, HSP90AB1, IER3, CORO1C, PHLDA1, PSMB3, MYH9, YTHDF1, ZNF706, TNFRSF21,
ACTG1, AQP3, RPS2, HNRNPAB, ILF2, ZNF593, EID1, NOP10, HMGN1, IRX3, SLC25A5, AHR, PTPA, MT-ATP6, DHCR7, IDI1, SRSF2, ATP1A1, FHOD1, EZR, MT-ND4, ERRFI1, IER5L, TFF1, ATP1B1,
PEDS1, DKC1, TUBB3, MIF, BUB3, COX6A1, ETF1, TUBB6, RBMS1, ZYX, TMSB4X, TM4SF1, PTBP1, MSMO1, ACTN1, EPHA2, IER2, RPL13AP6, HSPH1, PDCD10, TUBB, GEM, ANXA2, R3HDM4, MARCKSL1,
VCL, DBNDD1, YWHAG, S100A11, KRT80, GPR87, ATP5MG, PMEPA1, EGR1, ALDOA, SFN, MT-CO2, BANF1, CLIC1, C14orf119, AREG, HPCAL1, STAU1, S100A6, C11ORF48, GNB2, LOXL1, MAP3K1, EEF1A1, CRABP2,
JUP, KRT18, ACTN4, IFNGR2, LDHA, PRMT6, RPL26, PRDX1, EEF1A2, HOMER1, CEBPB, FTH1P5, CSRP1, RNPS1, KRT81, GNPNAT1, EEF1A1P9, TRIB2, CACNG4, S100A16, OXTR, YWHAZ, SMIM15, CSNK2B, SLC10A3,
PPIA, UGDH, SLC4A2, COX8A, CAPNS1, ZFP36, BZW1, IER5, TUBA1C, PFN1, SHC1, EPCAM, PPM1G, CMC2, DUSP5, PXN, SACK1H, UBE2S, MALL, ADRM1, PKM, SF3B4, RPS18, SH3BGRL3, JARID2,
STC1, HIF1A, CCND1, PEDS1-UBE2V1, S100A10, F2RL1, DDX21, DCAF6, ARPC5L, NDUFAB1, IRF3, MRFAP1, EIF4A1, CORO1A, LSR, NME7, VMP1, LRRC8A, DUSP4, RASD1, RPL28, CAPN8, HYOU1, CDK2AP1, DKK1,
PTRH2, PLK2, ITGB6, MYL12B, RPS26, H3-3B, NME1, SRM, H2BC12L, LUZP6, PLOD3, MCL1, JPT1, GLO1, G6PD, FASN, RAN, CLDN7, GTF3C1, ACTB, KRT8, VASP, PPP4C, SERTAD1, POLR2G,
TUBA1B, COX6C, TUBB4B, CHSY1, TNFRSF12A, PCBP1, SLC1A5, MT-CO1, CCT5, BASP1, MIR4435-2HG, FLNA, ODC1, ITGA2, PTMAP5, RPF2, BMP7, SNRPB, ACTR3, LXN, METRNL, WDR45B, PHLDA2, CFL1, ACP6,
SQLE, FUT8, MYADM, CCT2, JUNB, LOC100509764

Down-regulated or lower (344):
ABCA5, ACADVL, ACKR3, ACTMAP, ADI1, AGR2, AGR3, AMIGO2, AMZ2, ANKRD36B, ANP32B, ANXA4, AP1G2, AP3S1, APEX1, APOD, ARMCX1, ASS1, ATOSA, ATOX1, ATP5PB, ATP5PF, ATP6V0D1, ATP6V1F, B2M,
BCAS2, BCAS3, BLVRB, BNIP3L, BPTF, BRD8, BRIP1, C17orf58, C6orf141, CABLES2, CBX1, CCNG1, CCNI, CCNL2, CD24, CD63, CDIPT, CDK5RAP3, CEP15, CLN3, CMBL, CNPY2, COPB1, COX7A2, COX7A2L,
COX7B, COX7C, COXFA4, CREG1, CSDE1, CTBP2, CTSA, CUTA, CXXC5, CYB561, DAD1, DCPH1, DDX39B, DENND10P1, DHRS2, DHX40, DNAJC1, DSP, DSTN, DYNC1I2, DYNC2I2, EEF1D, EFHD1, EIF3E, EIF3H,
EIF3L, ELAPOR1, ENOSF1, EOLA2, EPB41L4A-AS1, ERBB3, ERH, ERP29, EVL, EXOC1, FAM217B, FAM21D, FIS1, FTH1, FTL, FTX, FXYD3, GABARAP, GABARAPL2, GABPB1-AS1, GDPD3, GLA, GMNN, GPX4, GREB1,
GRN, GSE1, GSTM3, GTF2IP1, GUSB, H2AC19, H2AC6, H2BC12, H2BC21, H2BC5, H2BC8, H3C10, H3P6, H4C3, HACD3, HEATR6, HILPDA, HINT1, HMGB2, HMGN3, HNRNPA1, HNRNPA2B1, HP1BP3, HSP90AA1, HSPA8,
IARS1, IFITM2, IFITM3, ISCU, ISOC1, ITM2B, JTB, KARS1, KIF20A, KLHDC2, KPNA2, LGALS3, LINC00052, LINC01003, LLGL2, LOC100272216, LOC100507625, LOC399491, LOC645722, LOC93622, LSM3, MALAT1, MATR3, MCCC1, MCUR1,
MDH2, MGME1, MKRN1, MLPH, MMADHC, MRPL33, MRPS21, MRPS24, MSMB, MT-CO3, MT-ND2, MTMR4, MXI1, MYO5C, MYOF, NACA, NACA4P, NARS1, NBPF1, NBPF14, NBPF15, NBPF9, NDUFB1, NDUFB11, NDUFB5,
NDUFB9, NEAT1, NET1, NFKBIA, NFKBIZ, NME1-NME2, NOP53, NOP58, NPIPA1, NPIPB5, NQO1, NR2F2, NRIP1, NSA2, NSMCE1, NUCB2, NUCKS1, NUSAP1, OAT, OLA1, PABPC1, PABPC3, PAIP2, PAN3, PARK7,
PCDHGA4, PDPR, PFDN5, PGF, PI4KAP1, PIGP, PILRB, PKD1P1, PMS2P9, PNRC1, POLR1D, POLR2J, POP7, PPM1D, PPT1, PRDX4, PRR11, PRR15L, PRXL2A, PSMA1, PSMA7, PSME1, PSME2, PSMG2, PTPRF,
PTPRO, PTTG1, QARS, RAB13, RACGAP1, RASEF, RBBP7, RBMX, RGL2, RHOBTB3, RNF13, RPA3, RPL10A, RPL11, RPL13A, RPL14, RPL21, RPL22, RPL27, RPL3, RPL31, RPL32, RPL34, RPL35, RPL36A,
RPL36AL, RPL41, RPL9, RPN2, RPS12, RPS13, RPS14P3, RPS20, RPS25, RPS27, RPS27A, RPS3A, RPS4X, RPS5, RPS9, RRM1, S100P, SAPCD2, SCUBE2, SDHA, SERINC1, SERPINA3, SF3B1, SGCG, SGK3,
SGSM2, SH3BGRL, SH3YL1, SLC19A2, SLC2A10, SLC35E2B, SLC38A1, SNHG19, SNHG6, SNHG8, SOD1, SPINT2, SPPL2A, SPSB3, SRP14, SRP9, SRSF5, SSR4, ST6GALNAC2, STC2, SULF2, SULT1A4, SUMO2, SURF1, TACSTD2,
TALDO1, TATDN1, TBC1D9, TBCA, TCEAL4, TCF25, TIMP1, TM2D3, TMA7, TMBIM4, TMBIM6, TMEM14C, TMEM150C, TMEM258, TMEM59, TOB1, TOMM7, TOP2B, TPBG, TPD52L1, TPR, TPX2, TRIM33, TSG101, TSTD1,
TXNIP, UBA52, UBB, UFC1, UQCRH, VAMP8, WASH3P, WASHC2C, WWP1, XBP1, YPEL3, YWHAQ, ZCRB1, ZFAS1, ZNF292, ZNF367, ZNF721, ZNF91, ZWINT

Gene list: epidermalgrowthfactor GSE57547 mcf7:179
Study: GSE57547
